Organism: Homo sapiens
Source: Harmonizome dataset Carcinogenome Chemical Perturbation Carcinogenicity Signatures
Set type: small molecule perturbation
Association: gene-small molecule perturbation associations by differential expression of gene following small molecule perturbation
Measurement: gene expression by L1000 assay

Increased expression (52):
- CNPY3 (canopy FGF signaling regulator 3)
- HOXA5 (homeobox A5)
- PKIG (cAMP-dependent protein kinase inhibitor gamma)
- TCEA2 (transcription elongation factor A2)
- CCP110 (centriolar coiled-coil protein 110)
- IL1B (interleukin 1 beta)
- CXCL2 (C-X-C motif chemokine ligand 2)
- WFS1 (wolframin ER transmembrane glycoprotein)
- KDM5D (lysine demethylase 5D)
- WIF1 (Wnt inhibitory factor 1)
- FHL2 (four and a half LIM domains 2)
- DCUN1D4 (defective in cullin neddylation 1 domain containing 4)
- MEA1 (male-enhanced antigen 1)
- PPP1R13B (protein phosphatase 1 regulatory subunit 13B)
- CNRIP1 (cannabinoid receptor interacting protein 1)
- BAG3 (BAG cochaperone 3)
- DDX3Y (DEAD-box helicase 3 Y-linked)
- EIF1AY (eukaryotic translation initiation factor 1A Y-linked)
- POLD4 (DNA polymerase delta 4, accessory subunit)
- CGRRF1 (cell growth regulator with ring finger domain 1)
- CXCL3 (C-X-C motif chemokine ligand 3)
- CASP7 (caspase 7)
- CCNE2 (cyclin E2)
- APBB2 (amyloid beta precursor protein binding family B member 2)
- ATP6V0B (ATPase H+ transporting V0 subunit b)
- RBKS (ribokinase)
- HIGD1A (HIG1 hypoxia inducible domain family member 1A)
- ID2 (inhibitor of DNA binding 2)
- CASK (calcium/calmodulin dependent serine protein kinase)
- ITGA5 (integrin subunit alpha 5)
- SKAP2 (src kinase associated phosphoprotein 2)
- UPP1 (uridine phosphorylase 1)
- MYBL2 (MYB proto-oncogene like 2)
- NRIP1 (nuclear receptor interacting protein 1)
- MRPS10 (mitochondrial ribosomal protein S10)
- EVI2A (ecotropic viral integration site 2A)
- MRPL37 (mitochondrial ribosomal protein L37)
- TOMM34 (translocase of outer mitochondrial membrane 34)
- FIP1L1 (factor interacting with PAPOLA and CPSF1)
- GPN3 (GPN-loop GTPase 3)
- DSG2 (desmoglein 2)
- TSPAN6 (tetraspanin 6)
- MAP4K4 (mitogen-activated protein kinase kinase kinase kinase 4)
- SIPA1L1 (signal induced proliferation associated 1 like 1)
- SMAD3 (SMAD family member 3)
- ETNPPL (ethanolamine-phosphate phospho-lyase)
- PLSCR1 (phospholipid scramblase 1)
- IL13RA2 (interleukin 13 receptor subunit alpha 2)
- LSR (lipolysis stimulated lipoprotein receptor)
- TXNRD1 (thioredoxin reductase 1)
- BLTP3B (bridge-like lipid transfer protein family member 3B)
- PIGK (phosphatidylinositol glycan anchor biosynthesis class K)

Decreased expression (75):
NSDHL, SLC5A6, MSMO1, STXBP2, S100A4, YME1L1, CD320, HMGCS1, ANKRD10, FOS, SLC35E2B, SYNE2, UBA1, NUSAP1, SMC1A, EOLA1, ZRSR2, IDH3G, IL2RG, PUDP, TMEM187, TRIM58, IDI1, NAA10, KRT14,
KDM5C, MVD, DNAJC15, FARP2, HSD17B1, LOC124905557, TMEM164, IRAK1, CYP4F8, PRMT7, SLC30A1, KLF1, PDZK1, CARS2, TPO, KDM6A, TNS1, ADAM7, HMGCR, PGAP2, MPC2, TM7SF2, USP8, ZIM3, STAG2,
PDIA2, MUC6, AIFM1, ROS1, FOXO3, RNF123, WNT4, MKNK2, IRF2, LTBP1, LOC124906741, THOC2, LUM, XPNPEP3, DNM2, CETN2, DNMT3L, TCN2, RNF44, LILRB5, PTPN18, EDDM3A, MXRA5, ANXA2, FAT2

Gene set: CRCGN015_MCF10A.TP53.M_24H:J12
tretinoin 11.14 um perturbation at 24 h in MCF10A.TP53.M (Carcinogenome)
